Organism: Homo sapiens
Source: Harmonizome dataset PerturbAtlas Signatures of Differentially Expressed Genes for Gene Perturbations
Set type: gene perturbation
Association: gene-gene perturbation associations by differential expression of gene A following perturbation of gene B
Measurement: gene expression by RNA-seq

Increased expression (7):
- ZIC4 (Zic family zinc finger 4)
- DNAH11 (dynein axonemal heavy chain 11)
- CD37 (CD37 molecule)
- C12orf60 (chromosome 12 open reading frame 60)
- TANC2 (tetratricopeptide repeat, ankyrin repeat and coiled-coil containing 2)
- CDC42SE1 (CDC42 small effector 1)
- FAS (Fas cell surface death receptor)

Decreased expression (4):
ANAPC11, PDE6B, HDAC9, ACSM4

Gene set: Perturb_13933_KO_TRPM2_SRP360994
KO perturbation targeting TRPM2 in neuroblastoma cell SH-SY5Y cell line (Study accession: SRP360994) (PerturbAtlas)
